hydroflumethiazide-1687
Homo sapiens, Harmonizome dataset CMAP Signatures of Differentially Expressed Genes for Small Molecules

Set type: small molecule perturbation
Association: gene-small molecule associations by differential expression of gene following small molecule perturbation
Measurement: gene expression by microarray

Increased expression (98):
ABHD17B, ADPRM, AHNAK2, ALDH3B1, AMH, APOE, ARAP1, ARC, ARHGAP44, ARID3B, C14orf93, CCP110, CD83, CES3, CTSF, CUEDC1, CYP2R1, DGAT1, DHRS12, DNAJA4, DUSP6, FAM3A, FBXO31, FGFR2, FOXO1,
GRIK5, HDAC5, HNRNPUL2, HOXB7, IGHG1, IKBKE, ING4, IQSEC2, ISG20, KCNAB2, KLHL24, LYL1, MAFF, MBD1, MC2R, MCM3AP, MCOLN3, MEGF9, MFAP3L, MGAT3, MR1, MRTFA, MTA1, MYB, MYO1F,
MYOC, NAIP, NDE1, NDRG2, NEAT1, NFX1, NR4A1, PCDH9, PCSK6, PDP1, PKNOX1, PLAU, PLEKHA6, POLR2J4, PPP3R1, PTBP3, PVR, PVT1, RANBP3, RARA, RGS10, RNF126P1, RNF2, RPS6KA5, RRBP1,
SEMA3F, SMARCA4, SMARCD1, SORBS3, SPTLC2, STX7, SULT4A1, SUPT20H, TADA2A, TBC1D17, TCF7L2, TEF, TJAP1, TMT1A, TNRC6B, TTLL1, TXNL4A, UBOX5, UBQLN4, USP33, ZFYVE9, ZNF37BP, ZNF710

Decreased expression (97):
CTNNBL1 DNAJB14 CLUH CEP72 CRY2 HMOX1 GDAP1 CRELD2 GNB1L DENND1B SMPD2 MXD3 WRAP73 IRF2BP1 CDK20 ALG12 MTMR6 OR7E156P ARHGEF3 POLR3D TNKS2 FICD RIPK4 COCH KRABD4
DNAJA3 UBXN6 MIR22HG ZNF816 PTDSS2 HOXC13 ANXA2P3 NIPAL2 IFRD1 MNX1 CGA ZC3H3 TMEM254 ULBP2 FBRS SPHK1 CPTP HCFC2 ARRB2 LAMB3 PPP6R3 TAF1A PHC1 ITPKC DYNC2I1
KMT5A IDI2-AS1 PLA2G10 TMEM184C FLJ22184 RBM42 SIPA1L3 RAB3A DNM1 RPH3AL CARD8 SOX12 GTF2H4 FER CTDNEP1 ARRB1 MICALL2 SYT17 QTRT1 ZNF696 ASPHD1 GJA1 ZNF787 EPHA2 GHR
FUT1 PES1 ZNF668 GFOD1 TRAPPC14 GSTM1 SLCO4A1 ARHGAP17 HIRA WDR43 BAHD1 LIG4 ACTR3B RRP9 KIAA0513 PTPRU KIF16B DDIT4 FLRT3 SLC35F5 TMEM62 SPINK4
